CPC013 SKB 24H-BRD-K96704748-10.0
Homo sapiens, Enrichr library LINCS L1000 Chem Pert

Set type: genes differentially expressed after treatment with a drug or compound
Resource: https://clue.io/

Up-regulated or higher (80):
CDK13, GART, ANAPC5, B4GALNT1, CCNI, DPT, FGFR2, ATXN2L, ZNF816, BCL2L13, AVIL, CPSF7, ADK, ACOX1, ASB6, GP9, GGT1, LDB3, ASF1B, GALNT3, APOOL, CACYBP, GRN, CDC14A, HLF,
ZNF813, AGA, CD58, BCLAF1, ZNF814, SLC39A4, ALG12, CORO1A, DUSP7, QPCTL, ARMC6, CTTN, DGCR6L, HEXB, FAM149B1, ACOT7, ARIH1, STAC, SH3BP5, KCND3, DNASE1L2, AIRIM, GTPBP8, KRT5, STK10,
CHI3L1, DPY19L2P2, CCND1, FMO3, MAGEB3, AP2B1, ALMS1, EPRS1, APOE, CAD, DYRK2, PTPRF, HLA-DMA, H2BC4, CNOT1, ODR4, ALDH1L1, GGTLC1, ARHGEF3, NOP14-AS1, CLEC10A, DSG2, VPS35L, TMEM50A, TIMP3,
GLP2R, GOLGA3, BICD2, DGCR8, KNOP1

Down-regulated or lower (9):
- ASMT (acetylserotonin O-methyltransferase)
- ATP2B3 (ATPase plasma membrane Ca2+ transporting 3)
- CD320 (CD320 molecule)
- CD40 (CD40 molecule)
- DCAF11 (DDB1 and CUL4 associated factor 11)
- DNAH17 (dynein axonemal heavy chain 17)
- IFT81 (intraflagellar transport 81)
- PTGS2 (prostaglandin-endoperoxide synthase 2)
- TESK1 (testis associated actin remodelling kinase 1)
